Organism: Homo sapiens
Source: Enrichr library RNAseq Automatic GEO Signatures Human
Set type: genes differentially expressed between conditions of a GEO RNA-seq study

Up-regulated or higher (250):
GAS2L1, CHD3, SPR, PLPPR2, RARA, COL5A2, AURKAIP1, YWHAH, RPS14, TUBB3, H1-5, PPIAP22, ACO2, SCD, SOX12, RPLP2, RPL28, MFHAS1, PFAS, MAPK7, KIAA1217, RPL10, TRAF7, SLC4A2, DUSP23,
H2BC19P, ZNF775, LAMB1, TUBG1, PAFAH1B3, THRAP3, EVA1B, LPCAT4, RP11-428P16.2, TSLIG3A, CDKN2C, SLC23A3, FASN, ABCB6, RP11-124L9.6, TMEM147, KEAP1, SCAMP4, TREX2, PIK3R3, PHLDB1, REXO1, TRAPPC1, PDE4A, TMEM64,
AC012314.6, ABCA4, PYCARD, REPIN1, TTYH3, MBD3, IDI1, AK4P1, IL22RA1, ATP5F1D, AC012314.1, WDR18, CBX5, H3C6, COL16A1, CAMK1D, PSMB5, PEG10, ALDH4A1, CYP1B1, RAVER1, TRIM16, GABRA2, GOT1, RRS1,
KANK2, GEMIN4, NPIPB9, SDC1, RAI1, FANCG, RTL8B, TXN2, AC012314.3, NT5M, ARF3, ADGRF1, GET3, CNTROB, TMED1, SPRED1, PTDSS1, HSPB1, QTRT1, TMEM240, MBNL1, LMNA, ISOC2, EML3, H4C13,
MOB3A, ITPKB, SECTM1, TLN2, CDC20, PTMS, CLUH, CDK11A, FAM174C, HIGD2A, CUEDC1, XXYLT1, LTBP1, MAP7D1, SEMA4C, RRAGA, ZSCAN31, NAV1, RP11-228M15.1, RP11-152F13.13, CDCA4, KLF2, COX6B1, NBPF26, CCT3,
MDH2, POLR2L, PITPNC1, TUFM, PACS2, CAMK2N2, MICOS13, DISP1, GPI, AGPAT1, NOL6, PLEKHF1, LDLR, STK11IP, PPARD, LGALS1, MARVELD1, UBA7, ELOF1, H3C12, CYB5R2, SLC25A10, MEX3D, PGAM1, LMNB2,
AKT1, COX8A, RIN2, NES, H2AC4, CLTA, PLEKHO2, ANTXR1, NRSN2, F12, TRAK2, SRRT, CHRNG, RPS23, VIM, GOLGA2P10, H2AC11, SH3PXD2B, UQCRFS1, RGS3, IRF2BPL, TUBA1B, H2AC12, HDAC4, SLC25A28,
TMCO5B, FLVCR2, SLC12A7, EIF4E2, GAPDH, PSRC1, RPS5, PFN1, ABCD1, MRC2, CYBC1, ZNF672, TP53I3, TRERF1, AC012314.2, POLR2E, SREBF1, TSHZ1, PCBP1, PKM, ENO1, ABHD15, G6PD, ZBTB42, C1orf122,
AC012314.5, ALDH16A1, RP11-2C24.9, RPLP1, SLC35A4, RP11-350J20.9, TUBB, CNN2, RAB34, F8, ZNF668, NFIC, VARS1, HLA-V, PTMA, DPYSL2, ALDH1B1, ACOT1, NAGLU, PIF1, DBN1, AC012314.4, SLC61A1, DGKD, MMP2,
URB1, STRA13, RIOX1, ANP32A, RPS9, TEDC1, THEM6, EML4, PRR7, HMGB3, PRADC1, UBTD1, IGFBP2, COL1A1, RETREG2, MT-CYB, WDR25, APEX1, KLF16, MT-ND1, LIMK1, TRIR, KIAA2013, TPGS1, H3C11

Down-regulated or lower (250):
ABCA5, AC013410.1, ACAD11, ACP6, ADAT2, ADCY5, ADGRD1, ALOX5, AMOTL1, ANO2, APPL2, ARFGEF3, ARL10, ARL2-SNX15, ARSL, ATP6AP1L, B3GALNT2, BCL7A, BCLAF3, BCOR, BIVM, BMS1P2, BRAF, BSN, C8orf44-SGK3,
CAMK1, CASK, CATSPER1, CATSPERE, CCDC138, CCDC18, CCDC183, CCDC66, CCDC91, CDH4, CDRT4, CEP295, CHMP2B, CHST2, CLNS1A, CNOT6L, COL6A4P1, COX6CP13, CREBRF, CSNK1E, CXCL8, CYP4A22, DDX3X, DENND2C, DERL3,
DHRS2, DHX40, DIAPH3, DMGDH, DMKN, DMTN, DNAJC6, DNM1P51, DOCK8, DPH7, DPM1, DYNLT3, EFCAB6, EIF1AX, ENPP7P8, ENTPD3, EPHX2, EPHX4, ETNK1, EVI5, EXOC6, EXOC6B, FAM153A, FAM157A, FAM50B,
FANCB, FBN2, FBXO25, FBXW12, FBXW7, FCGRT, FOXD3, FOXO1, FUT1, FZD8, GABBR1, GATA1, GCC2, GCOM1, GFPT2, GKAP1, GPRIN3, GREB1L, GRHL1, GRID1, GRTP1, GTF2IP12, GTPBP10, H1-6, HACE1,
HERC5, HERC6, HMCN2, HOXA7, HOXA9, HSPA13, IL2RB, IMMP1L, INAVA, INPP5E, IQCB1, JPH3, KANSL1, KCNN2, KCNT1, KCP, KDM6A, KIF21B, KIZ, KLC3, KLHL24, KLHL3, KRT8P46, LARP1B, LEPROTL1,
LINC00674, LOXL4, LRRC37A16P, LRRC75B, MAGEC2, MAN1A2, MAP3K1, MED14, MFSD8, MINAR1, MLXIPL, MTMR8, MYO5B, MYOT, MYRF, NARS2, NDFIP2, NECTIN3, NECTIN4, NEK4, NEURL1, NFATC3, NFXL1, NLRP1, NPIPB6,
NRARP, NUCLEOLINP1, NUP62CL, OBI1, ONECUT2, OSBPL2, OTOA, OTUD7A, OVOS2P, PAQR5, PARGP1, PAX6, PCCA, PCGF6, PCMTD2, PCNX2, PDIA2, PDP1, PDXDC2P, PLXNA2, POLA1, POLQ, PPP1R15A, PRDX3P1, PRKCZ,
PRRG4, PSG4, PTPN2P1, PTPRM, PYURF, RAB11FIP2, RAB43P1, RALGPS2, RBL1, RBM26, RBM41, RENBP, RETREG1, RFTN1, RGPD5, RGPD8, RHOU, RLIMP1, RNASET2, RNFT1, RP11-201O14.2, RP11-206L10.8, RP11-252I14.2, RP5-966M1.7, RPL12P14,
RUFY2, RYBP, SACK1B, SCOC, SHQ1, SIKE1, SLC22A15, SLC22A31, SLC25A27, SLC30A9, SLC41A2, SLCO2A1, SNX25, SP6, SPECC1L-ADORA2A, SRC, STX16-NPEPL1, TBC1D19, TDRP, TEX14, TGDS, TMEM25, TMTC3, TMTC4, TOX3,
TRMT11, TSNARE1, TSPAN31, TTC39A, TTC41P, TVP23C, U2SURP, URAHP, USP47, USP53, USP9X, VAMP4, WDR48, XRN1, ZHX2, ZIC2, ZNF182, ZNF385B, ZNF619, ZNF630, ZNF841, ZRANB1, ZRANB2, ZSCAN12, ZYG11A

Set: Circular Gastric Tissues Adjacent GSE121445 1
Study: GSE121445
